CRCGN014_HEPG2_3H:N22
Homo sapiens, Harmonizome dataset Carcinogenome Chemical Perturbation Carcinogenicity Signatures

dibenzo-p-dioxin 39.6 um perturbation at 3 h in HEPG2 (Carcinogenome)

Set type: small molecule perturbation
Association: gene-small molecule perturbation associations by differential expression of gene following small molecule perturbation
Measurement: gene expression by L1000 assay

Increased expression (36):
RPP38, PPARG, EAPP, CSK, EPHB2, MAP7, AMDHD2, MEST, UBQLN2, STIMATE, CCL2, CNPY3, SSBP2, ZNF589, HLA-DRA, RRS1, KIFBP, CEMIP2, MKNK1, IKBKE, JADE2, IER3, EVL, PFKP, CHAC1,
FOXJ3, KIF14, VIL1, PSMB9, LPAR2, SNCG, CA9, COA4, GPKOW, DDX10, ZBTB18

Decreased expression (38):
ST6GALNAC2, VAT1, ZNF586, LDHD, ACAA1, GRWD1, TXNDC9, GNAS, CCNH, MAPK13, EDEM1, TLCD3A, AZGP1, OXA1L, ARL8B, CD320, NRIP1, DPY19L4, WASHC4, TCHH, LOC124907782, ETFB, MVP, CLDN10, ZNF516,
SLC47A1, TOGARAM1, CADPS2, WIPI1, TWF2, TCTN1, HDLBP, KIFC3, THNSL2, ANKRD28, AMT, SNX24, BBOF1
